Set: ETC-206_NCI-H661
Species: Homo sapiens
Database: Harmonizome dataset Tahoe Therapeutics Tahoe 100M Perturbation Atlas
Description: ETC-206 perturbation in NCI-H661 cell line (Tahoe Therapeutics)
Set type: drug perturbation
Association: gene-drug perturbation associations by differential expression of gene following drug perturbation
Measurement: gene expression by RNA-seq

Increased expression (100):
- NTM (neurotrimin)
- UACA (uveal autoantigen with coiled-coil domains and ankyrin repeats)
- APLP2 (amyloid beta precursor like protein 2)
- BNIP3 (BCL2 interacting protein 3)
- MYL6 (myosin light chain 6)
- TOP2A (DNA topoisomerase II alpha)
- THBS1 (thrombospondin 1)
- RPL3 (ribosomal protein L3)
- PCDH18 (protocadherin 18)
- PEG10 (paternally expressed 10)
- EEF1A1 (eukaryotic translation elongation factor 1 alpha 1)
- PCBP2 (poly(rC) binding protein 2)
- PPFIBP1 (PPFIB scaffold protein 1)
- PSMD8 (proteasome 26S subunit, non-ATPase 8)
- COL5A2 (collagen type V alpha 2 chain)
- HDAC9 (histone deacetylase 9)
- HSP90AB1 (heat shock protein 90 alpha family class B member 1)
- NFE2L1 (NFE2 like bZIP transcription factor 1)
- DYNC2H1 (dynein cytoplasmic 2 heavy chain 1)
- RPL4 (ribosomal protein L4)
- ENO1 (enolase 1)
- BRD2 (bromodomain containing 2)
- EIF4B (eukaryotic translation initiation factor 4B)
- GPHN (gephyrin)
- HNRNPA1 (heterogeneous nuclear ribonucleoprotein A1)
- CKAP5 (cytoskeleton associated protein 5)
- RALGAPA1 (Ral GTPase activating protein catalytic subunit alpha 1)
- CENPF (centromere protein F)
- MTCL1 (microtubule crosslinking factor 1)
- SAMD4A (sterile alpha motif domain containing 4A)
- SCAF8 (SR-related CTD associated factor 8)
- ATAD2 (ATPase family AAA domain containing 2)
- APP (amyloid beta precursor protein)
- HNRNPR (heterogeneous nuclear ribonucleoprotein R)
- DNMT1 (DNA methyltransferase 1)
- ARB2A (ARB2 cotranscriptional regulator A)
- RUNX1T1 (RUNX1 partner transcriptional co-repressor 1)
- DYNC1H1 (dynein cytoplasmic 1 heavy chain 1)
- SUPT6H (SPT6 homolog, histone chaperone and transcription elongation factor)
- MEF2C (myocyte enhancer factor 2C)
- CEP192 (centrosomal protein 192)
- STAG2 (STAG2 cohesin complex component)
- APMAP (adipocyte plasma membrane associated protein)
- FOXG1 (forkhead box G1)
- OSBPL10 (oxysterol binding protein like 10)
- NFIB (nuclear factor I B)
- CALR (calreticulin)
- PICALM (phosphatidylinositol binding clathrin assembly protein)
- CHST11 (carbohydrate sulfotransferase 11)
- HIVEP1 (HIVEP zinc finger 1)
- KPNA2 (karyopherin subunit alpha 2)
- SIPA1L3 (signal induced proliferation associated 1 like 3)
- PKP4 (plakophilin 4)
- POLR2B (RNA polymerase II subunit B)
- TCF7L2 (transcription factor 7 like 2)
- ATL2 (atlastin GTPase 2)
- ITGAV (integrin subunit alpha V)
- HYOU1 (hypoxia up-regulated 1)
- TTC21B (tetratricopeptide repeat domain 21B)
- NONO (non-POU domain containing octamer binding)
- EMC1 (ER membrane protein complex subunit 1)
- TOP2B (DNA topoisomerase II beta)
- CDC14A (cell division cycle 14A)
- KMT2B (lysine methyltransferase 2B)
- CFL2 (cofilin 2)
- HTATSF1 (HIV-1 Tat specific factor 1)
- SNRNP200 (small nuclear ribonucleoprotein U5 subunit 200)
- DIXDC1 (DIX domain containing 1)
- PIKFYVE (phosphoinositide kinase, FYVE-type zinc finger containing)
- XIAP (X-linked inhibitor of apoptosis)
- CDCA7L (cell division cycle associated 7 like)
- DDAH1 (dimethylarginine dimethylaminohydrolase 1)
- PRC1 (protein regulator of cytokinesis 1)
- APBB2 (amyloid beta precursor protein binding family B member 2)
- PCMTD2 (protein-L-isoaspartate (D-aspartate) O-methyltransferase domain containing 2)
- NCKAP1 (NCK associated protein 1)
- TGOLN2 (trans-golgi network protein 2)
- FAT1 (FAT atypical cadherin 1)
- STRN (striatin)
- UGGT1 (UDP-glucose glycoprotein glucosyltransferase 1)
- HECTD1 (HECT domain E3 ubiquitin protein ligase 1)
- SPAG5 (sperm associated antigen 5)
- DICER1 (dicer 1, ribonuclease III)
- SYNCRIP (synaptotagmin binding cytoplasmic RNA interacting protein)
- PCDH7 (protocadherin 7)
- ADD3 (adducin 3)
- RNF111 (ring finger protein 111)
- ALG11 (ALG11 alpha-1,2-mannosyltransferase)
- OSTM1 (osteoclastogenesis associated transmembrane protein 1)
- MRE11 (MRE11 double strand break repair nuclease)
- NELL2 (neural EGFL like 2)
- GJA1 (gap junction protein alpha 1)
- NPTN (neuroplastin)
- CSNK1D (casein kinase 1 delta)
- SSX2IP (SSX family member 2 interacting protein)
- CASP8AP2 (caspase 8 associated protein 2)
- DNAJC5 (DnaJ heat shock protein family (Hsp40) member C5)
- EIF4H (eukaryotic translation initiation factor 4H)
- RGS5 (regulator of G protein signaling 5)
- STX16 (syntaxin 16)

Decreased expression (100):
VIM, GAPDH, HSPA5, CDH6, TMSB10, RPS6, PTMA, CDH10, GPC3, RPS16, GNAS, EMP1, CTNNA2, TPT1, TRIO, CTNNA3, IMMP2L, TSC22D2, RPS8, H1-0, BACH2, SPAG9, MDK, ZFAND3, ERBB4,
RPL35A, MRPS30, PHIP, KMT2E, RPL19, PCDH9, PGK1, HNRNPA2B1, RPLP1, BMPR2, SEMA3A, MAP4, TNRC6B, RPS21, HMGB1, HSPB1, PABPC1, HMGA1, WSB1, PDE4D, PPP1R12A, ANKRD33B, S100A10, FN1, RPL31,
NPAS3, NAP1L1, ZNF292, DMD, POLR2A, PFN1, SETD5, B2M, ATP5F1B, MPG, ANXA2, CADM2, RPS13, STRN3, RAI1, ADGRL2, GALNTL6, ROBO2, RPS19, RTN4, MAP1LC3B, LHFPL6, SORBS2, RPS24, RACK1,
RPL34, MARCKS, MKLN1, RYBP, COL11A1, FTL, RABGEF1, RAD51B, ISG15, UBC, RPS10, SRP54, PTK2, PDS5A, RPS15, RASAL2, ZC3HAV1, USP53, RPL37A, COL3A1, ZNF217, RPL11, YWHAB, SRP72, HSPD1
